Organism: Homo sapiens
Source: Harmonizome dataset LINCS L1000 CMAP Signatures of Differentially Expressed Genes for Small Molecules
Set type: small molecule perturbation
Association: gene-small molecule associations by differential expression of gene following small molecule perturbation
Measurement: gene expression by L1000 assay

Increased expression (40):
- 1060P11.3
- ABAT (4-aminobutyrate aminotransferase)
- ACKR3 (atypical chemokine receptor 3)
- AGTR1 (angiotensin II receptor type 1)
- APOD (apolipoprotein D)
- ASMTL (acetylserotonin O-methyltransferase like)
- ASS1 (argininosuccinate synthase 1)
- ATP6V0E1 (ATPase H+ transporting V0 subunit e1)
- BASP1 (brain abundant membrane attached signal protein 1)
- CCL19 (C-C motif chemokine ligand 19)
- CCN2 (cellular communication network factor 2)
- CHRDL1 (chordin like 1)
- DUSP3 (dual specificity phosphatase 3)
- FHL1 (four and a half LIM domains 1)
- G0S2 (G0/G1 switch 2)
- GPX1 (glutathione peroxidase 1)
- GREB1 (growth regulating estrogen receptor binding 1)
- H2AC6 (H2A clustered histone 6)
- H2BC8 (H2B clustered histone 8)
- H3C10 (H3 clustered histone 10)
- IFI6 (interferon alpha inducible protein 6)
- IFIT1 (interferon induced protein with tetratricopeptide repeats 1)
- IRF9 (interferon regulatory factor 9)
- IRS2 (insulin receptor substrate 2)
- ISG15 (ISG15 ubiquitin like modifier)
- MT1E (metallothionein 1E)
- MT1H (metallothionein 1H)
- PCDH9 (protocadherin 9)
- PDZK1 (PDZ domain containing 1)
- PLA1A (phospholipase A1 member A)
- PTPRN2 (protein tyrosine phosphatase receptor type N2)
- SCUBE2 (signal peptide, CUB domain and EGF like domain containing 2)
- SERPINB5 (serpin family B member 5)
- SORBS1 (sorbin and SH3 domain containing 1)
- TCFL5 (transcription factor like 5)
- TFF3 (trefoil factor 3)
- THBS4 (thrombospondin 4)
- TIPARP (TCDD inducible poly(ADP-ribose) polymerase)
- TXNIP (thioredoxin interacting protein)
- ZCCHC24 (zinc finger CCHC-type containing 24)

Decreased expression (36):
- ARL4C (ARF like GTPase 4C)
- ATP1B1 (ATPase Na+/K+ transporting subunit beta 1)
- CA12 (carbonic anhydrase 12)
- CEACAM6 (CEA cell adhesion molecule 6)
- CHN1 (chimerin 1)
- CSTA (cystatin A)
- DESI2 (desumoylating isopeptidase 2)
- GLUL (glutamate-ammonia ligase)
- ITGAE (integrin subunit alpha E)
- KRT19 (keratin 19)
- LAPTM4B (lysosomal protein transmembrane 4 beta)
- MAGEA3 (MAGE family member A3)
- MAGEA6 (MAGE family member A6)
- MARCKS (myristoylated alanine rich protein kinase C substrate)
- NDP (norrin cystine knot growth factor NDP)
- PDGFC (platelet derived growth factor C)
- PDLIM1 (PDZ and LIM domain 1)
- PDP1 (pyruvate dehydrogenase phosphatase catalytic subunit 1)
- PLAUR (plasminogen activator, urokinase receptor)
- PPP2R5E (protein phosphatase 2 regulatory subunit B'epsilon)
- RAB25 (RAB25, member RAS oncogene family)
- RFC2 (replication factor C subunit 2)
- RNF144A (ring finger protein 144A)
- RPS5 (ribosomal protein S5)
- RRS1 (regulator of ribosome synthesis 1)
- S100A2 (S100 calcium binding protein A2)
- S100A9 (S100 calcium binding protein A9)
- SCNN1A (sodium channel epithelial 1 subunit alpha)
- SOX11 (SRY-box transcription factor 11)
- SPTSSA (serine palmitoyltransferase small subunit A)
- TES (testin LIM domain protein)
- TNFRSF21 (TNF receptor superfamily member 21)
- TPD52L1 (TPD52 like 1)
- TRIM2 (tripartite motif containing 2)
- TTC3 (tetratricopeptide repeat domain 3)
- YWHAE (tyrosine 3-monooxygenase/tryptophan 5-monooxygenase activation protein epsilon)

Gene set: BRD-K83972459_JWE-035_HCC515_24_h_3.33_um
